# Increased/decreased drug resistance in HEK293-A, Etoposide 100.0 nM

Organism: Homo sapiens
Source: BioGRID ORCS
Library: Toronto Knockout version 3 (TKOv3) (CRISPRn, knockout, Cas9)
Format: Pool, positive and negative selection
Genes scored: 17928
Analysis: DrugZ
Hit criterion: Score.1 (Z-score) < -7.0 OR Score.1 (Z-score) > 7.0
Study: Park JM (2023), PMID 37047518

Genes with negative Z-score confer ETO sensitivity upon KO in wildtype cells|Genes with a positive Z-score confer ETO resistance upon KO in wildtype cells

Hits (1243):
ZNF451, ABCC1, BRCC3, DBF4, CRAMP1, RAD51B, SAFB, CELF1, VCPIP1, ACHE, ATM, UIMC1, TPSG1, PZP, ARID4A, XRCC2, LRWD1, PRR35, KLHL15, PPM1G, CD81, G3BP1, CSPG4, BHLHA15, DNM2,
TOP1, AP2S1, DVL1, KCNJ8, ZNF688, CASP10, PLEKHG6, RAD51D, SCAF4, CORO1A, TSFM, SIAH1, BABAM2, DHDDS, DCLRE1C, METTL22, ORAI2, IER5L, CCDC88A, ZDHHC17, EWSR1, H1-2, IGFALS, ATP1B4, SAC3D1,
TTYH3, FXYD7, MLYCD, METRN, CIP2A, TTI1, NHEJ1, FGB, MAPKAP1, OR4C5, AMDHD2, HAPSTR1, PTPN5, CCDC85B, FAHD1, LAT, NF2, FZR1, NUDT16L1, STON2, OR8K5, SLC20A1, CYP46A1, RNF6, CHD2,
ZNF174, C11orf58, CDK5, MEIS2, SHLD1, CAB39, GLIS2, EPC1, ST8SIA2, PLEC, OR52E8, TFAP2A, MAPDA, TMEM53, CDS2, EFEMP1, UBA2, RABGEF1, POLL, NCF1, POLQ, NCOR1, ERBB4, GNPTG, LETM1,
TNPO1, PLEKHJ1, ABRAXAS1, CRCP, CLCN7, SPATC1, RB1, AGFG2, HOXA11, PEX1, ASPRV1, RSRC2, PEX11A, NKAPD1, TPD52L2, CPT2, IFNAR2, GRIA4, ZNF655, TDP2, GIMAP8, CFP, CAPRIN1, KMT2A, CDADC1,
PRTG, MAPK13, MAGEL2, EIF2AK1, MAPK8IP3, SLC25A1, POLR3K, ZNF689, SNRNP35, BRD7, B3GNT9, PTPRZ1, CDK6, SPC25, DENND10, INTS13, MAPKAPK2, LCAT, TP53BP1, MFAP1, UBTF, ID2, C1QC, GFER, CHD8,
EVI2A, CENPX, CPSF2, HEXIM1, MAJIN, RHBDF1, ST6GAL1, ANKRD66, CYP2R1, NOP10, CCL24, ZIK1, TECTB, EMSY, DDX46, ZMYM2, CCDC146, OR2A14, TSN, SKA2, CYREN, CRHR1, JMY, SAE1, FANCF,
FANCI, XRCC4, RAB35, LMOD2, CDK13, SLC2A13, PGP, DOK1, TPST1, ARHGAP32, AS3MT, GCK, TRIP12, EPO, HDAC3, TDRD3, DNASE1L2, CNPY4, FOXK2, ATL3, EME2, OSBPL1A, NDUFV3, ID3, C11orf42,
ZSCAN12, PTGR2, EIF3A, CA7, TUBB3, C1QTNF8, STK17A, SLC7A3, STPG2, STK24, AEBP1, IHO1, KMT2E, EHBP1L1, VPS4B, SLC39A5, ACOT7, COL6A1, H4C13, MUC15, MGAT5, ZNF512B, RARRES2, METTL27, STOML3,
ZNF627, KIFC3, SPTAN1, AIF1, CYSLTR1, HRK, MATR3, ADAMDEC1, TNP2, PBRM1, LIF, ARPC1B, CATSPER3, CCDC88C, GPR132, ISOC1, HINFP, BAG6, CARNMT1, IL17REL, VPS4A, TIAL1, GTF2I, IFT81, CYP3A7,
NGDN, DNAJA2, PTHLH, OR2T6, FKBP10, ZNF747, LMNB1, P2RX3, OTULINL, FSTL4, CHID1, RMND5A, ASF1B, TAS2R41, TMEM125, OR6K2, SCYL1, ATP6V0D1, MAST4, PRSS22, FGF3, ANKRD36C, ZNF622, SERPINB13, CLIP2,
STK31, OGA, GPLD1, SPEM1, RAB4B, GPS1, SAP130, SH3GL3, SFR1, LGI1, IPO9, HSPB1, PDX1, TGIF2, MED27, TTC8, EXOC8, KLHDC10, AHSP, LTBP2, FANCD2, U2AF2, CDKL3, FBLN7, RAD51AP1,
IRX3, ADAMTS7, PCARE, PRELP, DMD, DMTF1, RHNO1, SPMIP4, TMPRSS2, DNAJB9, SLFNL1, JADE2, RMI1, CDC50A, INO80E, PAMR1, PDZD2, FANCE, ZNF800, GPALPP1, ACTR1A, EID3, LRRN4CL, SMCHD1, NUGGC,
EPPK1, FBXL13, OTOG, DPP7, RNF126, SLC4A2, DEFA5, UBFD1, CAPN15, WDR97, HSDL1, DNAJA3, CPXM1, SPATA7, SLC4A3, PCBP2, CCDC51, BRCA2, PHACTR3, GRK2, VASN, ARHGEF18, PRRT4, TSTD1, LAMP1,
N4BP2, SNX13, IPCEF1, EBP, PM20D1, DDX23, PAFAH2, RPS23, HBE1, SLC26A11, RAD51, ZNF668, ASCL4, CWC22, MTA1, VTI1B, HHIPL1, IFT38, TSSC4, CIMIP5, PACS1, OR10V1, OTUD7A, ZNF407, PDXK,
PTX4, MYB, WDR90, OXTR, METTL9, CATSPER1, QARS1, SERGEF, DSCC1, ZC2HC1C, OR10A2, FLT3, LYL1, SBF1, R3HCC1, SPAG7, RTF1, CD200R1L, KIF1A, EIF1AX, NEDD1, DACT1, SIAH3, SCN7A, VAMP4,
EBF2, BATF2, TUSC2, HAUS6, EXOSC2, C1orf159, MPLKIP, CPSF1, POLR1D, EPB41L4A, SRCAP, TSKU, PABIR2, ESRP2, RPS6KA6, HYAL4, EVA1C, TOPBP1, OR10G2, MAP1A, RFC3, MEAF6, GPR143, WEE2, TRAP1,
GORAB, VPS39, IRF5, PRPF38A, PWWP2A, USE1, SPATA22, ZSCAN25, RTN4RL2, CNNM1, TMEM230, RNPEPL1, ZCCHC12, IER3IP1, FSIP1, ATL2, PRR25, ZNF704, NDRG4, VWA8, RPS6KA4, ZFTRAF1, RPL28, HTR3A, PLSCR4,
DSCAM, SLC35E3, ACRV1, ZDHHC5, FUOM, BPNT2, DEPDC5, C6orf15, ELP1, SNX31, TGFB1I1, AUP1, CTRB1, UBE2I, TRA2A, TBC1D30, GFRA2, SLC25A48, ABHD12B, LFNG, SP9, NFE2L1, STX1A, PNLIP, XRN1,
MAP4K3, RABEP2, MOG, ISCA2, NT5C1A, OR1F1, CADM3, H2BC12, PATL1, LINC00692, SLC35G2, C15orf62, RAD54L2, UBE2S, ZNF781, RAB2A, FMO6P, OR7A17, HK3, ST7L, FTSJ3, PSMG1, ATP6V1H, MNX1, URGCP,
ETAA1, TGFA, U2AF1, PRSS8, CBX1, SEC11A, NXF1, PDIA2, STXBP1, ORAI3, ADCY3, TGM2, ARHGAP44, UBE2E3, USP49, FHDC1, VPS8, NLE1, GNPAT, VBP1, MBD6, USP48, ERCC6L2, ABCA13, RDH16,
ZNHIT1, HNRNPH1, ALG9, ZKSCAN1, CENPE, WARS2, ZFP57, ZNF771, FBXL6, ATR, IFI35, TTLL10, ABCC11, TCEAL7, DPP9, RNF103, KRT39, BTD, GPRC5B, SPACDR, DUSP11, MAPK1IP1L, APPBP2, TFPI2, ADIRF,
SIRPB2, CHRNG, ARAP1, PPP1R7, DRG1, TMEM253, TSC2, HJV, MANSC4, RPA4, FBXL14, WDR36, MSTO1, GSG1L, PRSS21, PDE6G, SPTBN1, UBE2T, ITGA11, NSMCE3, IQCK, RAC2, GFRA4, DNMT3L, RNF19A,
PGM3, WDSUB1, BTG3, UTP11, POP7, H1-3, WDR4, RHEB, CACNG3, UPF2, SLC34A1, ACTRT1, ZNF34, ZNF19, SCAF8, MBD2, FAM20C, TRIP13, MEDAG, ARX, EFNB2, TMTC1, CT83, RNF180, KIFC1,
PMPCB, DYNLRB2, WNT8A, SIGIRR, PRR30, MYOZ3, ARIH1, YPEL5, GPR27, ARID4B, PDGFA, IL1RN, OR13G1, NCOA2, SF3B4, AASDHPPT, PAGE3, HPD, GATAD1, METAP1D, SCGB2A1, METTL5, CLPTM1, TOGARAM1, FUCA1,
CHPF, NDRG1, ZNF30, MRFAP1L1, PPP1R9A, TLR8, WDR5, ZMYM5, HDDC2, SLC45A4, PSMD13, BPHL, CNOT9, RND3, PILRA, ACSM3, PKM, PIK3IP1, USP37, RNF40, HAAO, CCL25, CNEP1R1, BICDL2, ASB2,
OLR1, SAMHD1, RBM6, VAPB, GGCX, PCBP1, ACADS, PRL, ACSM2B, CD2AP, KCNV1, PPIL4, CREB3L4, DNAJB6, ARHGAP26, MDC1, JPH1, SPEF2, N4BP2L2, VPS36, PPP4R3B, TNRC6C, FTCD, DNAJB12, KCNH2,
MRPL22, RSPO2, NPY4R, FLACC1, MAP4, MMP14, FLYWCH1, ABCC6, NRXN1, MAGEA12, GNRH2, FABP9, DCLRE1A, JAK1, KCTD14, PCIF1, HTRA2, MUS81, SNRNP27, IFI16, FLNC, RGS11, HGD, MRAP2, DLG4,
ENOX2, DSG4, RPL3L, TMC3, HIVEP2, IFITM5, EFNA3, EGFP, PNLIPRP3, GALNT16, SDHAF3, PTPRB, A4GNT, DSE, TTC9C, CSE1L, RANBP1, RGS3, NAA60, NIBAN3, FBXW7, ATP6V0E2, ZNF251, CNIH2, MYLK2,
ERI2, CACNA1D, AVL9, TAS1R3, PSPC1, POLD3, LIN37, OR6C68, CPQ, PPP1R3A, MYBBP1A, DLX6, GRID2IP, LRRC3, KIF13A, MGRN1, RAD17, SOWAHA, ZNF619, GDF10, RUBCN, DEPTOR, L3HYPDH, LALBA, NAE1,
EPS8, TNFRSF11A, OIP5, LONRF3, FOXM1, SSBP1, SCG2, OR10AD1, PROKR2, WDR7, HACE1, CAMKK1, MYBPH, MED8, DTX2, ALPK1, OTUD4, BTG4, TRMT9B, EXOC6B, GALNT15, TOR4A, BHLHE41, LRGUK, TUBGCP5,
SLC28A3, GOLGA4, KLHL34, ACTB, DRD2, ANAPC13, LYSMD1, SLC6A19, BPTF, MDS2, POFUT1, CDK1, DNTTIP1, TRMT112, TPH1, MFAP4, ANKS4B, MORC2, C11orf48, CAT, NRAP, OTOF, PRPF39, LSM6, SLC22A10,
MYLK4, RAB43, OR51E2, ADCY2, SPTLC2, GDF3, CALCR, NAPB, MMP19, SPNS1, ZDHHC18, BAG2, ZNF513, SEC14L5, CNPY3, APH1A, PRR18, MPRIP, YIPF5, MIEN1, FKBP1B, SYNCRIP, GPATCH1, LAMB1, AFAP1L2,
FANCB, CRTC2, HSD17B7, INMT, APOB, NICN1, ITGA2, SIX2, P4HA3, GGPS1, C12orf56, SPATA4, PRCP, FOXP2, PEBP1, CTSC, CCDC27, KREMEN1, TINF2, PLPBP, TMC1, ZSCAN32, NMI, SLITRK4, SPSB3,
RBM11, PTPA, CNGA3, 9142, SLC23A3, PACRG, INSM2, PGM2L1, BTBD2, JMJD8, PRLR, MMUT, RAB13, PHF24, ITIH5, TMEM179, ID1, TDO2, CCNF, FAM221A, ASPHD2, FSAF1, TPPP2, MYL3, CDK12,
BPGM, ZNF691, USP4, GPR151, CNR1, MAP1LC3A, PAEP, TOE1, GYPA, TWIST1, CCNA2, CLCA1, DDO, UBE2J2, ZEB2, BRINP1, GLI2, DCTD, CEP76, POM121L12, OR51F2, PYDC1, GAK, NAP1L4, ZNF512,
KHDC4, GTF2F2, RAD54B, GSTT1, C5orf24, TUT1, RTP3, TAOK1, VEGFD, TSC1, LGSN, SMARCAL1, HBQ1, MYRF, EPCAM, ADAD2, POP4, PPM1D, RPUSD1, AMMECR1L, MVP, ANKRA2, MMP8, SCNN1G, HNRNPAB,
DNTT, AOC1, FSCN3, ZDHHC7, SCN2B, UBR5, NRARP, TULP1, RAP2A, TNFRSF18, LIMK1, WFDC1, XPO1, BTNL9, ITM2B, CCDC71, SMR3B, CLTRN, MAN2A2, C16orf96, CYP27C1, C8orf82, TM4SF19, DROSHA, MAST1,
DNAAF4, PCED1A, GNAZ, PROC, GALNT11, JMJD7, ITGAD, COL8A2, RETSAT, SOWAHC, NR0B1, COL11A1, KLHDC8B, LRRD1, CTR9, UBXN2B, CCNI2, NTAN1, OR2D3, SLC38A7, SOCS6, CASP1, DDHD1, CDKN2AIP, KLRB1,
STAT2, CIAO1, CDC14A, CES2, PAK6, XPO6, NXT2, ZNF205, M6PR, CCDC125, SLCO2B1, GRIA1, UMODL1-AS1, COMMD9, PLEKHA5, UQCC5, BCL2L13, CDC25B, GNG7, DCDC2, MTERF1, H2BC14, YY1, CYTH1, HARBI1,
EXOC3-AS1, SYT15, ZNF445, MPPED2, TCIRG1, C15orf61, BDKRB2, POGLUT2, SIRT7, KRT85, RYR1, PPT1, EVX2, LENG8, FBXO40, GABRG3, FASTKD5, YDJC, PMP2, SERPINB5, MARK4, STRA6, TRIB2, NPHS1, TBC1D28,
SBNO2, FLRT2, PAICS, TMEM44, RTL3, CALML3, PIGL, APOBEC3D, S100P, HOXB9, TRNT1, ROBO1, LBX1, SET, SERPINB3, GRIP1, SLC6A15, SLFN14, TRIM22, PYROXD2, PLEKHN1, ALKBH7, P4HA2, HENMT1, FBXO27,
TMEM43, NMT2, BBS5, JAKMIP3, MRPL11, TLCD2, ARHGAP20, MTHFR, IFNK, ZNF628, HSPBP1, ANKZF1, ELAC2, SBK2, PCSK1N, LRRC75B, OTOL1, HOMER3, PLA2G4E, TPM2, AHCTF1, POLR1G, GATAD2B, KCNC4, COX7A1,
MYL9, RBFOX3, MYO3A, PTPRO, DNAJC11, MAGI1, PXDC1, MEI1, LRPAP1, ADH4, NUS1, TLR10, KCNH5, TRAPPC3, SOX9, ADGRE2, RTN4R, WBP1L, KLRG1, NRROS, TGFB1, NECTIN2, DYNLRB1, BLOC1S4, GMNC,
NANOS2, BBX, WDR19, ALOX5, SDHD, ZBTB32, C1QL1, SURF1, RELL1, DBP, ATF4, TRIOBP, TOR1AIP2, SLC35A4, CASP3, HCST, IGFBPL1, CCDC107, TAF5L, SH3GLB1, FGD5, HIGD2A, CATSPERD, RUSC2, IRF4,
USP14, BAMBI, KIF7, DDX39A, DTX3L, NFKBIZ, NOSIP, VPS53, ARHGDIA, EVPL, MED12, ARG1, VWA5B2, ACP3, SURF4, KLRF1, RHAG, TBC1D23, RND2, IFT80, GDF15, STN1, CALHM1, SUSD2, OR1C1,
FAM149A, ZSCAN5A, FBXW9, ANP32B, MAPK7, SACK1G, EIF4G1, ATG2B, SEL1L3, FNDC8, DPRX, ERC1, CD28, TPX2, KDM4B, UBN2, IGFBP7, DDX50, TUBA8, RPN2, PGD, DDIT4L, KLHL42, ABHD17A, ZNF358,
RARRES1, SSUH2, NUDT19, POLR2H, AKT2, SCAMP2, CNBP, SIT1, BEST2, TADA1, DAAM2, SHD, LAMTOR3, FRAS1, CD38, NAT9, SDF2L1, TYK2, CCDC28A, SACK1F, GP1BA, DNAJC15, ACTL9, STAT5A, AGRN,
BYSL, UBE2V2, PPP2R2A, H4C16, IL10RA, RTBDN, PABIR1, PSMA5, TCF4, GATA2, TEC, EXTL3, POLI, ADSL, TTYH1, IFRD2, PCDHB3, SAXO5, APC2, SULT4A1, ATIC, RALYL, NOVA1, CAPN12, ISYNA1,
C1orf56, THBD, NEMF, FAM110A, BFSP1, CPNE4, OR2H1, BLOC1S1, TAL2, TUBB4A, DHTKD1, UBE2K, GTPBP10, FKRP, UBTD1, C4orf50, FREM1, TOP2A

Cells: HEK293-A (Embryonic Kidney Cell Line)
Setup: Drug Exposure, 21 Days, Etoposide 100.0 nM
Phenotype: response to chemicals
